Organism: Homo sapiens
Source: Enrichr library HDSigDB Human 2021
Set type: gene signatures collected for Huntington's disease research
Resource: https://www.hdinhd.org/

Genes (211):
XIAP ARMCX6 NQO2 CHIC1 EOLA1 MID2 SLC60A2 KIF4A ELF4 ASTE1 CR1 MAP9 GPM6B CGNL1 RAPH1 ARL2BP RASEF TCEAL1 TAB3 IGSF1 EIF1AX RRAGC AKR1C4 OFD1 AKR1C2
NPFFR2 DCAF12L2 STEAP2 STEEP1 MEGF8 RPL10L UBL4A LAGE3 PTCHD1 LRAT SAT1 BIRC8 CR1L FKBP1C TSC22D2 RP2 TLN1 FHL1 UBE2A RLN1 CTSB ZFX PEX6 MED14 BCAP31
PIN4 MOSPD2 USP11 NEXN TMEM164 USP9X ESD CPNE3 NTPCR PRKX SH3KBP1 USP36 DLG3 RTL8B RPS6KA3 METTL21A KLHL34 VBP1 RNF113A YIPF6 RNF128 STAG2 CCNQ KIF4B ZMAT1
NBDY ATP5MJ FAM199X EIF1AY SLC2A14 PIR SCML2 PDSS2 SLC39A4 KLF7 NDUFB11 VAMP7 DNAJC15 NAP1L3 PHF6 ARMCX7P TIMM8A PRKY GDI1 MECP2 SSR4 OLFML3 TRAPPC3 IDS SLC35A2
CALCA MEIS3 RHOD MCTS1 PRICKLE1 PDZD11 TFE3 SMIM3 FEM1A MRPS10 IDH3G C1GALT1C1 MEIS3P2 PPP1R15A PDCD6 PHKA2 CMC4 TCEAL9 TTC32 CHRDL1 LAMP2 UPF3B RPL36A AKR1C1 ANO6
RLN2 IAH1 PABIR2 RAB39B ENAH PDP1 CDK16 CTPS2 LAMP3 GPN2 AMMECR1 ELL2 OCRL CLCN4 FAM3A ZXDA ALDH9A1 CCDC169-SOHLH2 PCSK5 MEG3 NAP1L5 DCAF12L1 AKR1C3 MEIS3P1 PDHA1
MTMR1 MANEAL PATJ PCDHB2 MAGT1 ECRG4 ATP6V1E2 WDR90 SLC2A3 PRDX4 FUNDC2 SOHLH2 ITGB1BP1 HSD17B10 ATP11C JADE3 GEMIN8 GSPT2 FKBP1A ZXDB FAM50A RTL8A RRP7A KTI12 EOLA2
RBMX2 PHOSPHO2 RTL8C UBE2Q1 ERCC6L PSMD10 PDK3 GLA XK MBD3 CYLD KLHDC7A RRP7BP THOC2 APOOL SLC10A3 PCSK9 RAB9A RAP2C BCLAF3 GDF11 NKAP NHS PXMP4 QDPR
SETD3 MORF4L2 MTM1 APOO SLC16A2 KLHDC10 MOSPD1 MMGT1 DENND2B ZDHHC9 ZP3

Gene list: Genes Down-Regulated In Expression In VUB01 Vs VUB03 hESCs GSE7179
Study: GSE7179
